# PCDHB13

Organism: Homo sapiens
Source: Harmonizome dataset CM4AI KOLF21J CRISPRi Gene Perturbation Atlas
Set type: gene perturbation
Association: gene-gene perturbation associations by differential expression of gene A following perturbation of gene B
Measurement: gene expression by RNA-seq

protocadherin beta 13. This gene is a member of the protocadherin beta gene cluster, one of three related gene clusters tandemly linked on chromosome five. The gene clusters demonstrate an unusual genomic organization similar to that of B-cell and T-cell receptor gene clusters. The beta cluster contains 16 genes and 3 pseudogenes, each encoding 6 extracellular cadherin domains and a cytoplasmic tail that deviates from others in the cadherin superfamily. The extracellular domains interact in a homophilic manner to specify differential cell-cell connections. Unlike the alpha and gamma clusters, the transcripts from these genes are made up of only one large exon, not sharing common 3' exons as expected. These neural cadherin-like cell adhesion proteins are integral plasma membrane proteins. Their specific functions are unknown but they most likely play a critical role in the establishment and function of specific cell-cell neural connections. [provided by RefSeq, Jul 2008] (NCBI Entrez Gene Database, 56123)

Increased expression (203):
SCARA5, SMCO2, PLGLB1, ANKS4B, PDYN, MGAM2, HEPACAM, TIGD2, UPK3A, ZNF530, PARP3, ITGBL1, TBX20, CTXN2, PRSS38, GLRA3, C20orf204, UGT2B7, PTGER3, LBX2, CTXND1, PRRT1B, SERPINA12, PPARD, CELF3,
WDR87, EDDM3B, TRPV3, USP26, LRRC10B, TM4SF1, RASL10A, ENPP6, GDNF, IL4I1, CABP4, C1orf141, NANOS2, C11orf87, ASB10, TBXT, SLC22A13, PDE7B, ADAMTSL5, DSG3, FOXR1, SGPP2, OR10A4, GUCY2D, PKP1,
MILR1, PTGER4, SCGB3A1, CX3CL1, SCN2B, CIMIP4, SMLR1, RSPH4A, CYP2C9, CSNK2A2IP, PROZ, CIROZ, ABCA8, CNGA3, SRGN, KRT86, ST6GALNAC2, ZNF593OS, MDFIC2, SERTM2, CIBAR2, CFAP299, MEIOSIN, CALHM5, CCDC9B,
GDF6, C6, C1orf87, PCDHB11, ACOT1, COX7A1, U2AF2, IL36B, OR2A25, TBX22, OLAH, ANXA13, C1orf162, SAA1, C7orf57, CDKN2A, CCR9, TSPO, RNF113B, AWAT1, TLR7, TSSK4, CELA1, SCNN1D, KLHL6,
UBQLN3, NIM1K, ALDH3A1, KRT3, LRRC32, IL12A, PRSS54, CD177, DEFB135, DNAJC22, CSF3R, SLC7A4, CCL25, BTNL9, S100Z, HSPA14, ABCB1, CALR3, AKR7A3, KLK12, LRRK2, P2RX2, CHI3L2, COX7B2, MAB21L3,
MEFV, SLC11A1, C8orf89, TRADD, SH2D1B, TRPM5, TGM3, TEX26, AVP, SPDEF, SNAI2, GSDMA, BTBD19, KLLN, FGF7, SLC22A7, SGCA, STEAP4, MZB1, RIIAD1, WFDC13, GREM1, SETSIP, MISP, POPDC2,
MNX1, ATOH1, NFE2, ADAT1, TTC22, CRH, KCNC3, PAX5, MAP6D1, PRELID1, NME4, NANS, DEDD2, RASSF7, GSTO1, RYR2, PIK3R5, M1AP, RASL11A, FAM151A, HSD11B2, KGD4, CDH17, LARP1B, HPS6,
TSKU, TRAF6, AHI1, TUBG2, IMMT, CCAR2, ATP5MK, ADGRE5, PIP4K2B, MSMO1, SYT4, RIPOR2, SH3BP4, NDUFB2, FBXO10, TRIM11, TRAF2, SFRP4, NBEA, PRSS48, RSPH3, CHID1, WWP2, SLITRK5, PYGO1,
SHOC1, TMEM205, COMMD2

Decreased expression (76):
- USF1 (upstream transcription factor 1)
- CFAP410 (cilia and flagella associated protein 410)
- FGF22 (fibroblast growth factor 22)
- ZNF628 (zinc finger protein 628)
- PSMB1 (proteasome 20S subunit beta 1)
- MGAT4A (alpha-1,3-mannosyl-glycoprotein 4-beta-N-acetylglucosaminyltransferase A)
- BCDIN3D (BCDIN3 domain containing RNA methyltransferase)
- SHOX (SHOX homeobox)
- TMEM278 (transmembrane protein 278)
- ATOSB (atos homolog B)
- ABI3 (ABI family member 3)
- CCDC194 (coiled-coil domain containing 194)
- ERV3-1 (endogenous retrovirus group 3 member 1, envelope)
- VPREB3 (V-set pre-B cell surrogate light chain 3)
- CLEC19A (C-type lectin domain containing 19A)
- LEP (leptin)
- CHRNB2 (cholinergic receptor nicotinic beta 2 subunit)
- PAX6 (paired box 6)
- ERVFRD-1 (endogenous retrovirus group FRD member 1, envelope)
- LGR5 (leucine rich repeat containing G protein-coupled receptor 5)
- FAM216B (family with sequence similarity 216 member B)
- MUC6 (mucin 6, oligomeric mucus/gel-forming (gene/pseudogene))
- MAGED4 (MAGE family member D4)
- DNAI2 (dynein axonemal intermediate chain 2)
- PF4V1 (platelet factor 4 variant 1)
- TCF20 (transcription factor 20)
- KCNH3 (potassium voltage-gated channel subfamily H member 3)
- MYH7B (myosin heavy chain 7B)
- MRE11 (MRE11 double strand break repair nuclease)
- TAS2R50 (taste 2 receptor member 50)
- MMP21 (matrix metallopeptidase 21)
- LOC124903233 (uncharacterized LOC124903233)
- ASIC4 (acid sensing ion channel subunit family member 4)
- STRIT1 (small transmembrane regulator of ion transport 1)
- AKR1B15 (aldo-keto reductase family 1 member B15)
- CD8B (CD8 subunit beta)
- NGEF (neuronal guanine nucleotide exchange factor)
- SYT3 (synaptotagmin 3)
- RRM1 (ribonucleotide reductase catalytic subunit M1)
- TAB1 (TGF-beta activated kinase 1 (MAP3K7) binding protein 1)
- ALKAL2 (ALK and LTK ligand 2)
- FGF20 (fibroblast growth factor 20)
- BATF3 (basic leucine zipper ATF-like transcription factor 3)
- RUNDC3A (RUN domain containing 3A)
- WDR11 (WD repeat domain 11)
- ADARB2 (adenosine deaminase RNA specific B2 (inactive))
- JPH2 (junctophilin 2)
- RINL (Ras and Rab interactor like)
- UBE2G1 (ubiquitin conjugating enzyme E2 G1)
- YJU2 (YJU2 splicing factor homolog)
- STK4 (serine/threonine kinase 4)
- FADS3 (fatty acid desaturase 3)
- DMPK (DM1 protein kinase)
- SFXN2 (sideroflexin 2)
- SPOCD1 (SPOC domain containing 1)
- MYO3B (myosin IIIB)
- NKAIN3 (sodium/potassium transporting ATPase interacting 3)
- MNT (MAX network transcriptional repressor)
- PCDHGA8 (protocadherin gamma subfamily A, 8)
- F13A1 (coagulation factor XIII A chain)
- RPL15 (ribosomal protein L15)
- PACS2 (phosphofurin acidic cluster sorting protein 2)
- XKR7 (XK related 7)
- WDR7 (WD repeat domain 7)
- FOXO3B (forkhead box O3B)
- HCK (HCK proto-oncogene, Src family tyrosine kinase)
- RAPH1 (Ras association (RalGDS/AF-6) and pleckstrin homology domains 1)
- E2F5 (E2F transcription factor 5)
- PALS2 (protein associated with LIN7 2, MAGUK p55 family member)
- YY1 (YY1 transcription factor)
- GRM1 (glutamate metabotropic receptor 1)
- SLC3A1 (solute carrier family 3 member 1)
- CPLX2 (complexin 2)
- B4GALNT3 (beta-1,4-N-acetyl-galactosaminyltransferase 3)
- GPNMB (glycoprotein nmb)
- NKD2 (NKD inhibitor of Wnt signaling pathway 2)
